# Amyleine

Organism: Homo sapiens
Source: Enrichr library LINCS L1000 Chem Pert Consensus Sigs
Set type: genes differentially expressed after treatment with a drug or compound
Resource: https://maayanlab.cloud/sigcom-lincs/#/Download

Up-regulated or higher (247):
ACTN1, ADAMTS5, ADAP1, AGR2, AGTR1, AHNAK, AIM2, ALCAM, AMIGO2, AQP3, ASPH, ASRGL1, BCL2L2, BHLHE41, C2CD5, CA12, CA2, CACNA1D, CASP10, CD200, CD34, CDC20, CDH17, CEACAM1, CEACAM5,
CHEK2, CHI3L1, CHMP4A, CIAO3, CLEC11A, CNOT4, COL5A2, CP, CREB3L2, CUL4A, CXCL1, CYP1B1, CYP27B1, DEPDC1, DEPTOR, DLG5, DLK1, DMAC2, DNAJA3, DNM1, DNMT1, DRAM1, DST, DTX4, DYNC1H1,
EIF4G1, EML3, ENC1, ENPEP, EPHB4, ERBB2, ERMP1, ETHE1, F13A1, FARP1, FCGBP, FGF1, FGF13, FNDC3B, FOXD1, FSCN1, FZD7, GABRE, GABRP, GAL, GALNT12, GALNT7, GAS1, GCLM, GLRX,
GOLGA8A, GOLM1, GPA33, GPR37, GRIA2, HBB, HEPH, HHEX, HLA-DMB, HMG20B, HMGCS2, HOXB2, HOXB6, HOXB7, HOXC6, HS2ST1, HSPA1A, HSPH1, ICMT, IGFBP5, ITGB1BP1, ITGB4, ITPRID2, JADE2, KCNK3,
KCNN4, KCNS3, KIF13B, KIF20A, KLK6, KRT23, KRT7, LGALS1, LHPP, LITAF, LMNB2, LPAR1, LRRC31, LTBP3, LTF, LYN, MAGEA3, MAGEB2, MAP3K5, MAP7, MBOAT7, MKI67, MLLT11, MMP12, MMP7,
MNDA, MRPS16, MRPS2, MRTFB, MSH2, MSX1, MT1G, MTDH, MUC5B, MYOF, NASP, NCALD, NCAM1, NDC80, NDRG2, NETO2, NFASC, NFAT5, NNMT, NOVA1, NPY, NR3C1, NRCAM, NRGN, NT5DC2,
NUP85, OTUB1, PADI2, PBX1, PCLAF, PCNA, PDP1, PDSS2, PEG3, PI4KA, PIK3C2B, PIN1, PIP4K2C, PLAGL1, PLIN2, PLPP2, PLSCR3, PLSCR4, PLXND1, PMP2, PMP22, PRKCSH, PRKD3, PROM1, PSD3,
PTCH1, PUF60, PXN, QPCT, RAB8A, RARRES1, RPS4Y1, RRAS2, RSRC1, RTN2, RUFY3, S100P, SAP30, SATB2, SCD5, SCGB1D2, SCGB2A2, SEZ6L2, SFRP1, SLC16A1, SLC1A3, SLC24A3, SLC25A13, SLC2A5, SLC4A4,
SLN, SNRNP70, SOBP, SOX11, SP3, SPOCK1, SPTBN1, SRBD1, ST6GAL1, ST6GALNAC5, STX1A, SUCLG2, SYNM, TBC1D31, TCF4, TCIM, TCN1, TERF2, TGFBI, TGFBR3, TGM2, TIA1, TIMM9, TLE4, TMEM158,
TNC, TNFRSF1A, TNNT1, TPD52, TPM2, TRIM2, TRPM4, TSEN34, TSPAN12, TUBB6, TYMS, UBAP2, UCP2, UGT2B28, VAPA, VSNL1, VWA8, WT1, YBX3, ZBTB38, ZFHX4, ZNF580

Down-regulated or lower (245):
ADD3, ADAMTS1, LSP1, SERPINF1, CTSK, CYCS, IFI44, LPL, DCLRE1C, CD4, ITPR3, EFHC1, ADIRF, CD59, MAGT1, FGL2, ACSS3, CREB1, PAK1, PSMB9, COL6A1, SLURP1, CAVIN3, PAK1IP1, KRT19,
COMP, SAMD9, ERGIC3, STUB1, PIP4K2A, CES1, IL7R, SNRK, CFH, TMEM14B, CLGN, EPHX1, STK10, ALDH2, MAFB, MAT2B, JCHAIN, FZD10, ZNF652, COG2, TSC22D3, BTN3A3, SCGB1A1, CLEC3B, AKR7A2,
PRELP, EPN2, LTBP1, CPE, AKR1C2, SNX7, PLAC8, GPR143, BEX4, ACADL, HEBP1, SH3BGRL3, DEGS1, ATF3, LTB, CBS, CD9, HEBP2, NELFE, IVNS1ABP, IVD, RNF5, MSN, COL9A2, MAP4K4,
CXCL14, TOX, SPRR1B, HIGD1A, FEZ1, KRT13, GCHFR, PCOLCE2, E2F2, FAM50A, GUK1, HLA-G, ACOT9, PSMB8, IL6ST, GSTM3, RARRES2, RGS5, FXYD1, EPHA3, HLA-C, S100A2, CLU, CLTB, MAP1LC3B,
TUBB2B, AASS, ALDH4A1, FMO2, PDIA3, BEX1, IFIT1, BST2, STC1, PRDX2, CHRDL1, CLNS1A, MORF4L2, RAP1B, IFI6, CETN2, ISG15, TFAP2A, TAP1, MICA, HLA-B, GMPR, FHL1, FIS1, DNM1L,
SCML1, TOMM34, DDX60, TNIP1, AEBP1, CFI, SOCS2, ACP5, PGK1, SDCBP, TOB1, CCN5, AAMDC, FAM110B, RAP2B, RBP4, ACAN, KRT5, PEBP1, SELENOP, F2RL1, HERC6, MX1, AKR7A3, NR4A1,
ERAP2, SDC4, GPX3, LAPTM4B, TUFT1, LTA4H, HERC5, ASGR2, CD48, CHAC1, IFITM2, DDIT3, YME1L1, IFI44L, CPA3, CST3, HLA-DPA1, SFTPA2, IL1RN, ARG2, GPM6B, CSNK2B, CDH1, HLA-F, THBS4,
LAMP3, PLEKHB1, MCOLN1, CADM1, CALML3, SRP14, SPINK5, RPL10, KRT1, CSTA, DEFB1, ELN, CITED2, FLG, PSMF1, SERPINB2, LY6D, SSR4, FST, HSPB8, SDS, STK26, FABP5, CXCL13, ACKR1,
CYP4B1, ANXA3, PIK3CD, TM4SF1, MECOM, PRDX4, IL32, ANXA9, CHPT1, CNBP, CORO1A, RSAD2, LCK, FBLN1, TAF10, TUBB2A, ICAM2, G0S2, THBS1, ADA2, WDR45, PRR7, PDZK1, AP1S2, CTH,
SEC31A, GPNMB, ZIC1, TRAPPC2, IFITM1, PLS3, ADH5, RBM3, CAPZB, IFI27, LYZ, LAMB3, IL13RA2, MXI1, DSTN, PPIB, NMRK1, TJP2, S100A10, TAGLN2
